Organism: Mus musculus
Source: Enrichr library RNAseq Automatic GEO Signatures Mouse
Set type: genes differentially expressed between conditions of a GEO RNA-seq study

Up-regulated or higher (250):
Nrbp2, Chpf, Cpne5, Egfr, Stac2, Bri3, Sidt2, Gnb5, Cfap161, Cdc42bpb, Sik3, Mxd4, Spon1, P4htm, Dmkn, Cadm4, Map3k10, Agap2, Ccdc170, Tmem160, Jph3, Slc35e4, Chst2, Nptxr, Dgkg,
Notum, Clstn1, Mical2, Stk32c, Nab2, Kcnf1, Dtna, AC139131.1, Gm29216, GM17661, Tdg, Grik5, Cacng5, Drd2, Hfm1, Slit3, Optn, Csmd1, Kndc1, Tamalin, Tubb4a, BC067074, Fam177a2, Gm8783, Pcdh8,
LHFP, Trim9, Xpa, Timp2, Rab34, Efnb3, Zbtb47, Endog, Sh3bp4, Bex1, Ncbp2as2, Jdp2, Neurl1b, Fam216b, Dffb, Qtrt1, Nenf, Cers4, Trim62, Ppp1r1b, Glrx5, Foxo6, Rnf112, Txnrd3, Grin2c,
Pitpnm1, Ak7, Dnah12, Arhgef4, Eef2k, Ogfod2, MARC2, Noc2l, Npas2, Slc25a28, Ankrd42, Ntrk2, Tbkbp1, Spag6l, Spag17, Bok, Nrxn2, Baiap3, Nkain2, Crtc1, Ralgds, Cuedc1, Lrrc10b, Podxl2, Tnfrsf19,
Efcc1, Fjx1, Scap, Fam98b, Gfra1, Ngef, Slc22a17, Shisa8, Cfap46, Dtx1, Mapk4, Camk2n1, Nr4a1, Tbc1d10c, Gm12895, Ccno, Slc13a5, Foxn4, Dact3, Csf2ra, Tshz1, Thsd7b, Prr7, Gng7, Dbi,
Prnp, Cpe, Pink1, Tyro3, Sorl1, Ptges2, Cpxm1, Acbd6, Abca2, Fam171a2, Deaf1, Dnah2, Rab24, Fam107a, Tspoap1, Gm14288, Galnt16, Ttll11, Armcx4, Map1lc3a, Aard, Cpne2, Srm, Rplp1, Gm12896,
Ptprm, Chadl, Kcnh2, Hapln1, Thra, Vstm2l, Tnk2, Caln1, 3110021N24RIK, Saxo4, B4galt2, Dnai3, Alk, Gria1, Gal3st3, Las1l, Slc1a2, Cyp46a1, Cdh22, Farp1, Rp9, Sh3bp1, Dapk3, Hhipl1, Adora2a,
Sdk2, Pde8b, Cst3, Mro, Gpam, Fbxo44, B4galnt4, Ctsf, Galnt10, Neo1, Kif17, Togaram2, Stard10, Slc6a6, Dnah9, Tmem238, Cfap65, Mt2, Cacna2d2, Bcan, Hpca, Dnah5, Egr1, Caskin1, Klf9,
Pik3r2, Dhrsx, Gm14756, Ky, Adamts4, Fgf1, Clmb, Cspg5, Hydin, Vgf, Mxra7, Elfn2, Trim3, Zbtb7c, Kctd13, Ptprn2, Trub1, Fbxl16, Tmem275, Ttll6, Smim45, 9230104M06Rik, Dipk1b, Psd, Adgrb1,
Amy1, Atp1b1, Plec, Egr4, Cpeb1, Cirbp, Nherf2, Asic2, Taf10, Cbarp, Slc4a4, Kcnn3, Lrrn2, Lrpap1, Igsf21, RP23-402O17.1, Ccdc85c, Cplx2, Fyn, Gaa, Sema6b, Rap1gap, Gm15801, Tnr, Nsmf

Down-regulated or lower (250):
2610021A01Rik, 9430015G10Rik, A930004D18Rik, Abcb7, Adam8, Afap1, Ankrd40, Ap3m1, Arhgap4, Arl5b, Asb4, B3gnt5, BC030336, Bcl2l10, Bmp15, Brix1, Btg4, C87977, Cab39l, Calr, Canx, Caprin1, Cav1, Cbx1, Cbx3,
Ccdc50, Ccne2, Ccng2, Ccni, Cd180, Cd24a, Cdc7, Cdk14, Cebpg, Cep41, Cfap210, Cggbp1, Chordc1, Chtf8, Cisd2, Cnot4, Creb1, Csde1, Cse1l, Cxcr4, Dcp2, Ddi2, Derl2, Dip2b, Dlk1,
Dock11, Ednra, Eif2s1, Eif4a1, Elavl1, Elavl4, Elovl2, Eno1b, Fbxo30, Fbxw14, Fbxw15, Fbxw16, Fbxw18, Fbxw22, Fbxw24, Fbxw26, Fbxw28, Fem1c, Fign, Frmd6, Ftdc1, Ftdc2, Fubp1, Gdi2, Gjc1,
Gm10182, Gm20716, Gm4322, Gm45062, Gm8116, Gm8399, Gpc2, Gpr34, Grip2, Gtf2a1, H1f2, H1f8, H2ac25, Hbb-y, Hif1a, Hmgn2-ps, Hnrnpc, Hnrnph1, Hnrnpm, Hsp90b1, Hspa5, Hyls1, Igf1r, Igf2bp1, Igf2bp2,
Ikzf1, Ints12, Ints8, Ipo7, Isl1, Khdc3, Klhl24, Kmt5a, Kpna2rt, Kpnb1, Lin9, Lipg, Maf, Magt1, Mex3c, Mis12, Mmgt1, Mob1a, Mospd1, Mpp7, Msantd2, Msh2, Mzt1, Naa15, Naa50,
Narf, Ncbp2, Neb, Nfya, Nlrp14, Nras, Nucks1, Nudt5, Nup50, Nup98, Oas1d, Oas1e, Oas1h, Obox1, Obox5, Odf2l, Oog1, Oog3, P2ry12, P2ry13, P4ha1, Pak3, Pals1, Pank3, Papola,
Parp11, Pbrm1, Phf6, Pip4k2a, Plagl2, Pola1, Ppp1cb, Ppp6c, Pramel25, Psmd11, Ptbp3, Pttg1, Rad51c, Rb1, Rbm14, Rbm4, Rbm6, Rbpj-ps3, Rlim, Rnf2, Rngtt, Rpe, Rpl28-ps1, Rpl37rt, Rps6ka6,
Sall4, Samhd1, Samtor, Senp8, Septin11, Sh3bgrl, Ska2, Slc16a3, Slc2a4rg-ps, Slc38a2, Slx4ip, Smarcad1, Smim15, Acat2, Socs4, Sox11, Sox8, Spice1, St13, Stip1, Rp2, Stra6l, Stx16, Tdg-ps2, Thap2,
Tmed5, Tmem39a, Tmem47, Tmx3, Top1, Tox4, Tpt1-ps3, Tra2a, Trappc13, Tsga10, Tstd2, Tubgcp4, Uba3, Ubxn7, Usp37, Vasp, Vbp1, Xpo1, Yes1, Yme1l1, Ythdf3, Zbed4, Zbtb40, Zbtb44, Zfp1009,
Zfp110, Zfp113, Zfp143, Zfp207, Zfp260, Zfp266, Zfp397, Zfp503, Zfp518b, Zfp606, Zfp617, Zfp618, Zfp62, Zfp626, Zfp663, Zfp729b, Zfp811, Zfp946, Zfp961, Zfx, Zkscan3, Zkscan8, Zmym1, Zp2, Zp3

Gene set: Zfhx3 Born D1-Type Medium GSE127976 1
Study: GSE127976
